Gene set: CPC015 MCF7 24H-piroxicam-10.0
Species: Homo sapiens
Database: Enrichr library LINCS L1000 Chem Pert
Set type: genes differentially expressed after treatment with a drug or compound
Resource: https://clue.io/

Up-regulated or higher (27):
- ADH5 (alcohol dehydrogenase 5 (class III), chi polypeptide)
- ADRA1A (adrenoceptor alpha 1A)
- AKR7A2 (aldo-keto reductase family 7 member A2)
- APOA1 (apolipoprotein A1)
- ARID5B (AT-rich interaction domain 5B)
- ATF4 (activating transcription factor 4)
- CA3 (carbonic anhydrase 3)
- CCL2 (C-C motif chemokine ligand 2)
- CCND2 (cyclin D2)
- CDC20 (cell division cycle 20)
- CFH (complement factor H)
- CRYZ (crystallin zeta)
- DYNC1LI2 (dynein cytoplasmic 1 light intermediate chain 2)
- DYRK1B (dual specificity tyrosine phosphorylation regulated kinase 1B)
- ETV2 (ETS variant transcription factor 2)
- FERMT2 (FERM domain containing kindlin 2)
- FRS2 (fibroblast growth factor receptor substrate 2)
- FSD1 (fibronectin type III and SPRY domain containing 1)
- IL16 (interleukin 16)
- JMJD7 (jumonji domain containing 7)
- KAT7 (lysine acetyltransferase 7)
- KHDRBS3 (KH RNA binding domain containing, signal transduction associated 3)
- MSX1 (msh homeobox 1)
- PCBD1 (pterin-4 alpha-carbinolamine dehydratase 1)
- PRY (PTPN13 like Y-linked)
- QPCT (glutaminyl-peptide cyclotransferase)
- RFC5 (replication factor C subunit 5)

Down-regulated or lower (23):
- ATP9A (ATPase phospholipid transporting 9A)
- BAZ2A (bromodomain adjacent to zinc finger domain 2A)
- BTD (biotinidase)
- CALU (calumenin)
- CARMIL1 (capping protein regulator and myosin 1 linker 1)
- CDK16 (cyclin dependent kinase 16)
- CROCC (ciliary rootlet coiled-coil, rootletin)
- ESYT1 (extended synaptotagmin 1)
- ETAA1 (ETAA1 activator of ATR kinase)
- HADHA (hydroxyacyl-CoA dehydrogenase trifunctional multienzyme complex subunit alpha)
- HLA-DMA (major histocompatibility complex, class II, DM alpha)
- HNF4A (hepatocyte nuclear factor 4 alpha)
- LPGAT1 (lysophosphatidylglycerol acyltransferase 1)
- MEST (mesoderm specific transcript)
- NUDT21 (nudix hydrolase 21)
- OGDH (oxoglutarate dehydrogenase)
- PIP4K2B (phosphatidylinositol-5-phosphate 4-kinase type 2 beta)
- POP4 (POP4 ribonuclease P/MRP subunit)
- PSME2 (proteasome activator subunit 2)
- SCCPDH (saccharopine dehydrogenase (putative))
- TCERG1 (transcription elongation regulator 1)
- TFDP1 (transcription factor Dp-1)
- USP14 (ubiquitin specific peptidase 14)
